# S-Adenosyl-L-methionine (disulfate tosylate)_A-172

Organism: Homo sapiens
Source: Harmonizome dataset Tahoe Therapeutics Tahoe 100M Perturbation Atlas
Set type: drug perturbation
Association: gene-drug perturbation associations by differential expression of gene following drug perturbation
Measurement: gene expression by RNA-seq

S-Adenosyl-L-methionine (disulfate tosylate) perturbation in A-172 cell line (Tahoe Therapeutics)

Increased expression (100):
- TRIO (trio Rho guanine nucleotide exchange factor)
- COL5A1 (collagen type V alpha 1 chain)
- CDH13 (cadherin 13)
- IGFBP3 (insulin like growth factor binding protein 3)
- KCNMA1 (potassium calcium-activated channel subfamily M alpha 1)
- SLC39A11 (solute carrier family 39 member 11)
- FN1 (fibronectin 1)
- AHNAK (AHNAK nucleoprotein)
- ABCA1 (ATP binding cassette subfamily A member 1)
- ADAMTS6 (ADAM metallopeptidase with thrombospondin type 1 motif 6)
- NAV1 (neuron navigator 1)
- EGFR (epidermal growth factor receptor)
- CACNA2D3 (calcium voltage-gated channel auxiliary subunit alpha2delta 3)
- FLNA (filamin A)
- MSI2 (musashi RNA binding protein 2)
- MAP1B (microtubule associated protein 1B)
- NAV2 (neuron navigator 2)
- SPTBN1 (spectrin beta, non-erythrocytic 1)
- IGFN1 (immunoglobulin like and fibronectin type III domain containing 1)
- GBE1 (1,4-alpha-glucan branching enzyme 1)
- MACF1 (microtubule actin crosslinking factor 1)
- MYH9 (myosin heavy chain 9)
- HSPA5 (heat shock protein family A (Hsp70) member 5)
- ABI3BP (ABI family member 3 binding protein)
- RPS6KA2 (ribosomal protein S6 kinase A2)
- EFNA5 (ephrin A5)
- KCNQ5 (potassium voltage-gated channel subfamily Q member 5)
- DST (dystonin)
- MYOF (myoferlin)
- P4HB (prolyl 4-hydroxylase subunit beta)
- AGAP1 (ArfGAP with GTPase domain, ankyrin repeat and PH domain 1)
- SEPTIN9 (septin 9)
- HDAC9 (histone deacetylase 9)
- PRKAG2 (protein kinase AMP-activated non-catalytic subunit gamma 2)
- PBX3 (PBX homeobox 3)
- ABL2 (ABL proto-oncogene 2, non-receptor tyrosine kinase)
- NCOR2 (nuclear receptor corepressor 2)
- RUNX1 (RUNX family transcription factor 1)
- CANX (calnexin)
- MSN (moesin)
- ANKRD11 (ankyrin repeat domain 11)
- DGKG (diacylglycerol kinase gamma)
- DIP2C (DIP2 acetate--CoA ligase C (putative))
- CUX1 (cut like homeobox 1)
- DCLK2 (doublecortin like kinase 2)
- MDM2 (MDM2 proto-oncogene)
- FSTL1 (follistatin like 1)
- RNF213 (ring finger protein 213)
- FBXL7 (F-box and leucine rich repeat protein 7)
- RIGI (RNA sensor RIG-I)
- ZMIZ1 (zinc finger MIZ-type containing 1)
- PLEC (plectin)
- PODXL (podocalyxin like)
- ZC3HAV1 (zinc finger CCCH-type containing, antiviral 1)
- HIVEP2 (HIVEP zinc finger 2)
- ARHGEF10 (Rho guanine nucleotide exchange factor 10)
- PRELID2 (PRELI domain containing 2)
- RND3 (Rho family GTPase 3)
- TEAD1 (TEA domain transcription factor 1)
- CALR (calreticulin)
- PTPN14 (protein tyrosine phosphatase non-receptor type 14)
- PALM2AKAP2 (PALM2 and AKAP2 fusion)
- LAMC1 (laminin subunit gamma 1)
- KDM4B (lysine demethylase 4B)
- COPA (coat protein complex I subunit alpha)
- HSP90B1 (heat shock protein 90 beta family member 1)
- POTEF (POTE ankyrin domain family member F)
- C1D (C1D nuclear receptor corepressor)
- IFIT2 (interferon induced protein with tetratricopeptide repeats 2)
- PLXNA2 (plexin A2)
- ARHGEF2 (Rho/Rac guanine nucleotide exchange factor 2)
- SORBS2 (sorbin and SH3 domain containing 2)
- DSPP (dentin sialophosphoprotein)
- PFKP (phosphofructokinase, platelet)
- DENND1A (DENN domain containing 1A)
- AUTS2 (activator of transcription and developmental regulator AUTS2)
- MPRIP (myosin phosphatase Rho interacting protein)
- SUCNR1 (succinate receptor 1)
- HNRNPA2B1 (heterogeneous nuclear ribonucleoprotein A2/B1)
- PRKCE (protein kinase C epsilon)
- GPRC5A (G protein-coupled receptor class C group 5 member A)
- ADARB1 (adenosine deaminase RNA specific B1)
- FLT1 (fms related receptor tyrosine kinase 1)
- MAP4K4 (mitogen-activated protein kinase kinase kinase kinase 4)
- PIEZO1 (piezo type mechanosensitive ion channel component 1 (Er blood group))
- TPM3 (tropomyosin 3)
- XKR6 (XK related 6)
- UAP1 (UDP-N-acetylglucosamine pyrophosphorylase 1)
- COL5A2 (collagen type V alpha 2 chain)
- CYTH3 (cytohesin 3)
- LHFPL2 (LHFPL tetraspan subfamily member 2)
- PDE10A (phosphodiesterase 10A)
- CTNNA1 (catenin alpha 1)
- L1CAM (L1 cell adhesion molecule)
- PCDH7 (protocadherin 7)
- ASPH (aspartate beta-hydroxylase)
- FMN2 (formin 2)
- RSAD2 (radical S-adenosyl methionine domain containing 2)
- MMP12 (matrix metallopeptidase 12)
- IMMP2L (inner mitochondrial membrane peptidase subunit 2)

Decreased expression (100):
MT2A TMSB10 GAPDH B2M VIM SPARC DCBLD2 AKAP12 HLA-B PTMA FBN1 LOX S100A6 FTL IFITM3 TPT1 COL1A2 CALM1 EIF1 NDRG1 STC1 CSTB RPL37A PSD3 COL3A1
RPL23 RPL35A TM4SF1 IFI6 UBC CD44 S100A11 RPS3 ANXA2 RPL12 HLA-C RPL31 S100A10 IFITM1 ARL6IP1 FTH1 LGALS1 RPS19 MYL12A RPS8 TUBB4B HSPB1 RAI14 PLAT HLA-E
CAVIN1 RPLP1 CALM2 RPS6 LDHA RPL26 RPL36 GLIS3 RPS24 RPS12 SOD2 RACK1 RPS27A RPL19 PLAUR PSMA7 RPL9 RPLP2 VDAC1 MYADM RPS13 RPS14 SEC61G ZBTB20 RPL34
NAP1L1 H3-3B RPL37 ARL4C ARHGAP5 NHS TMEM158 COX4I1 ZFP36L1 FAM162A NUCKS1 ISG15 RPLP0 PDCD5 KLF6 DPYSL3 RPS23 RPS15 RPS5 ITGB1 RPL28 GABARAPL2 ID1 RPL11 RPS17
